Set: GSE182680,GSE182683 0 V 13 DEXAMETHASONE HUMAN
Species: Homo sapiens
Database: Enrichr library RummaGEO DrugPerturbations 2025
Study: GSE182680, GSE182683
Set type: genes differentially expressed after treatment with a drug or compound
Resource: https://rummageo.com/

Up-regulated or higher (431):
ABCC5, ABTB2, ACHE, ACTL7A, ACTR3C, ACVR1, ADAM30, ADAMTS6, ADAMTSL3, ADGRE5, ADGRF1, AEN, AGPAT4, AHNAK, AIF1L, ALDH3A2, ALG14, ALS2, AMDHD1, AMY2B, ANGPT2, ANGPTL1, ANK2, AP1S3, AP4S1,
APLF, APOF, ARAP2, ARHGAP10, ARHGAP26, ARHGAP31, ARHGEF3, ASB11, ASTN2, ATP13A4, ATP6V0A1, ATXN1, AZIN2, AZU1, BAALC, BAIAP2L1, BAZ2B, BBC3, BBS9, BCAS3, BCL2, BCL2L11, BCL2L15, BEND6, BEST1,
BIVM-ERCC5, BMF, BTG1, BTG2, C10orf105, C15orf40, C1D, C20orf204, C3orf18, C4BPB, C6orf132, C6orf163, CA13, CASK, CASP8, CCDC142, CCDC3, CCDC30, CCDC7, CCDC83, CD160, CD226, CD300LG, CD302, CD55,
CD80, CDPF1, CES3, CES4A, CFAP70, CFH, CH25H, CHRM2, CIITA, CLEC19A, CLHC1, CLN5, CMYA5, CNKSR3, CNTN3, COL4A4, COLEC11, CREBRF, CROCC, CSKMT, CTSC, CUBN, CYTIP, DCBLD1, DDIT3,
DISP2, DLL1, DLX2, DNM1, DNM3, DOK6, DPYSL5, DRAM1, DST, DUSP12, DUSP28, EDA2R, EGFL7, EML6, ENC1, EOMES, EPCIP, EPN3, ERBB3, EREG, ERN1, ESR1, ESYT3, EXD3, EYS,
F2RL3, FASN, FBXO32, FIGNL2, FKBP5, FLACC1, FNIP1, FOS, FOSB, FOXD4, FOXD4L1, FOXE1, FREM3, FYCO1, FZD7, GADD45B, GADD45G, GARIN1A, GDAP1, GDF7, GDPD1, GLIS3, GNG12, GNRHR, GPR18,
GPR183, GRAMD2A, GSDME, GTF2IRD2B, GZMB, H1-5, H1-6, H2AC12, H2AC19, H2AC20, H2AC21, H2AC4, H2AC6, H2BC11, H2BC12, H2BC13, H2BC3, H2BC4, H2BC5, H3-7, H3C7, H4C15, HAP1, HAVCR1, HECTD4,
HEMK1, HERPUD1, HEXA, HEXIM1, HHAT, HKDC1, HLF, HMBS, HSD17B13, HSPA1B, HTR1F, HTR5A, ICOSLG, ID1, ID2, IER3, IER5, IER5L, IFRD1, IGSF9, IL7R, INKA2, INPP4B, IQANK1, ISG20,
ITPR1, JAM2, JAML, JHY, JUN, KANK1, KAZN, KCNG4, KCNS1, KCNS2, KDM5B, KDM5D, KLF15, KLF9, KRABD2, LBHD1, LDLRAD4, LINS1, LOC102724560, LOXL2, LOXL4, LPAR6, LRRC4, LYST, LZTS3,
MAFB, MAP3K5, MAST4, MBLAC1, MCAM, MCC, MED17, METTL25, MLYCD, MMRN2, MOGAT3, MORC4, MTX3, MVP, MXRA8, MYLIP, MYLK, MYO1B, NABP1, NECTIN4, NEGR1, NFIA, NFKBIZ, NLRP14, NPR1,
NR1D2, NT5E, NUAK1, NUTM2D, OAZ3, OCLN, OLFML2B, OMA1, OR2A1, OR2A14, OR2A25, OR3A3, OR51D1, OR9A4, OXER1, OXNAD1, P2RY12, PAPPA, PCARE, PCDH10, PCDHA6, PCNX1, PCNX2, PCSK7, PFKFB2,
PGBD4, PHLDA1, PHLDA3, PIK3IP1, PKNOX2, PLEKHG5, PLGLB2, PLK3, PLP1, PLXDC1, PLXNA4, PNRC1, PPEF2, PPP1R27, PPP2R3A, PREX2, PTCH2, PTGIS, PTPRJ, QRFP, RAB26, RASGRP3, RBPMS, RDH10, RENBP,
REV3L, RGPD1, RGPD5, RGPD6, RGS2, RHOB, RHOBTB3, RIMBP2, RIMS2, RNF213, RNF225, ROPN1B, RPS27L, RSRP1, SATB2, SCIMP, SCML4, SCN11A, SCN2A, SELENOM, SEPSECS, SERPINB10, SERPINE1, SERPING1, SEZ6,
SGCE, SGK1, SGPP2, SIGLEC6, SIPA1L2, SLC13A5, SLC20A2, SLC34A2, SLC35G2, SLC38A4, SLC49A4, SLC4A5, SLC4A8, SLC52A1, SLC8A1, SLC9A9, SNX14, SNX32, SOCS3, SP9, SPATS2L, SPECC1, SPEG, SPIN3, SRGAP2,
STAT4, STPG3, STXBP4, STXBP5, SVOP, SYNE2, SYNPO2, TAFA2, TAGAP, TAMALIN, TAPBPL, TAS2R4, TAS2R9, TCF23, TCTA, TDRD12, TEX2, TEX22, TG, THBS4, TIGAR, TLR6, TMEM108, TMEM150A, TMEM178B,
TMEM266, TMEM35A, TMEM86A, TMPRSS7, TMT1A, TNFSF4, TNFSF8, TOMT, TP53INP1, TPM1, TPTE2, TRIM17, TRIM22, TRPM2, TSC22D3, TSPYL6, TTC21A, TTR, TUBA4A, TULP4, TXK, UBASH3B, UPP2, USP35, UTRN,
UTY, VPS13B, VSIG4, VWA2, VWC2L, WDR31, WDR81, WEE2, XIRP2, XRRA1, YPEL2, ZBTB20, ZBTB32, ZBTB37, ZBTB40, ZC3H10, ZDHHC23, ZFP2, ZFP41, ZFYVE26, ZMAT3, ZNF324, ZNF394, ZNF552, ZNF556,
ZNF557, ZNF620, ZNF660, ZNF70, ZNF783, ZNF827

Down-regulated or lower (761):
CYTH2 XPNPEP1 UQCRC2 PGM1 PPP2R5C KLHDC4 PITPNB ZC4H2 PPP3R1 NDUFB5 IPO5 VDAC2 QPRT CNOT1 CDC6 ATIC KIF15 COTL1 BAHCC1 UBA2 MYL12B PGK1 RAN INSIG1 SNRNP200
RTN3 RNF24 ALDOC KDELR2 STAT1 TOMM70 SRI HSP90AB1 COX6C WDR45B VDAC1 POLD3 ANP32B YEATS2 PBK COPS3 CDCA7 PPP5C RRM1 BRD9 RFC5 RPRD1B PIGU ABI2 UBR5
ZC3H7A ATP1A4 USP1 DHCR24 SH2D1A PTBP1 PRR11 SRFBP1 MPZL1 DAXX ARHGAP11A TRRAP PARP2 TROAP SYPL1 SMARCC1 SLC44A1 NUP107 SNX5 TASOR KIF24 HNRNPDL GSPT1 CCT4 EIF4EBP2
NAA50 PITRM1 PPP6C HAT1 RNF168 CIP2A PPP2R2A XPO1 EZH2 GTSE1 EZR DEPDC1B DENND5A NLN RBBP8 RCC1 MCUB GOLPH3 ABRACL NSUN2 SNRPD2 SAR1A ERCC6L AURKA CEP85
CYCS SET TFDP2 UTP4 CENPN MRPL51 DCK CAPZA1 NCAPH CSE1L NCAPD3 SF3B2 TRIM25 TCEA1 EIF3B COPS8 PLEKHA2 RBBP4 KIFC1 NCBP3 TEX261 CDC16 NDC1 STAMBPL1 ATP2A2
ZFAND3 CD1E KCTD10 ELP6 TOMM20 HMGB2 ERAP2 EIF2S1 WEE1 PFKFB3 FANCD2 SINHCAF H3-3B LRRC59 TMED2 TMEM170A MCMBP ENY2 TSPAN7 NUP155 SPNS1 MYH10 CENPQ PCYT1B YWHAB
NECAB3 EPRS1 SUGP2 CCT7 PPIH TMEM39B NDUFV2 GTF3C2 PPME1 LONP1 TMBIM6 PUS7 GK ACAA2 SKP1 TCF19 OXA1L AIDA DENR ARHGAP19 PPP1R7 MRPL40 TMED8 DEGS1 CPSF3
NCAPG2 GTF3C6 UNG SRSF1 STARD4 STAT3 THEMIS TAF15 UPF3A LRP11 CTR9 CD38 NANP NIF3L1 BTBD9 CRKL ZMYM3 BRI3BP GNB1 RRAD BUB1 CSDE1 GNL1 CDC25A DOCK2
PKN2 TPGS2 KNTC1 PPTC7 RBBP7 SCD CTNNAL1 C1QBP CPNE3 DDX50 ZWILCH SHQ1 NOP9 MSL1 MCM3 UBA6 FBXO25 KNSTRN RNMT E2F2 BCCIP NUP50 RCC1L NUP205 CTDNEP1
RPL22 BNIP3L SQLE POLK SUV39H2 U2AF1 NIPA1 COX15 MECP2 NUP153 C4orf46 SLC39A8 GINS4 YWHAE TARDBP TXNL4B TOP2A HDLBP CASP2 DCP1A TCP1 TICRR UBE2G1 NELFCD PAG1
MOB1A ITGA1 SLC6A4 FEN1 MEMO1 F2R DCTD FADS2 DYNC1I2 RMI2 SEPTIN9 FAR2 SARNP PFKFB4 WSB2 KIF22 TTF1 NCAPD2 ZNF664 GGCT NPR2 KDM1A FDPS CHEK1 WDR5
POLR2B GAS7 TIMELESS VTI1B CLCN3 AXL OCIAD1 MSI2 ECI2 SNRNP40 SLC7A1 DGUOK ARLN KDM3A CCNI ACTL6A RDH11 WSB1 SRP68 RRP7A LRIG1 BTN3A2 PCLAF LDLR NPM1
SAE1 ANP32E YARS1 UBE2H NUF2 YWHAZ JADE1 GINS1 GAR1 EIF3M HSPA4 NAB2 BUB1B KPNA6 CBX5 ZNF160 EI24 UBE2N CCNF MCM5 SEPHS1 NUCKS1 NOL11 TTK CDK5RAP2
CD40LG ANKFY1 TBC1D5 POLA1 WAPL CDCA8 DYRK3 NUP188 SPRED2 HNRNPUL2 MASTL MORF4L1 PDCD4 UBE2V2 FAM216A HOOK2 CCT6A SEH1L NAT10 TDRKH SHCBP1 CDK2AP1 ZBED4 WDR3 IMMT
NOP58 SOAT2 CDK2 CLEC2D SFMBT2 DDX46 MTFR2 CDKN3 PCID2 COASY ASH2L POLR1A PXYLP1 BORA FAM168B USP49 C21orf58 HILPDA CDC7 GLB1L2 PSMB7 TACC3 UBR7 FANCI NRN1
ACTR3 STIL HMGCR TMED10 MARF1 NUCB2 TIAL1 CDK1 DSN1 STC2 PTPN11 LDHA SPDL1 GPATCH8 PRPF19 CLNS1A KPNA2 CENPH ATAD2 HSPD1 KIRREL1 CDC42SE2 LMNB1 COPA HSPE1
KIF11 GEN1 WDR62 LBR SMC1A PRIM1 NCAPG AGPAT3 AGPAT5 PMS2 ENO2 LRRC42 STT3B RMP64 SORT1 POM121C RB1 TFRC NDUFAB1 SLC66A3 TMEM87B GNPDA1 RFC2 GNAI3 LRPPRC
NUP58 BLM HNRNPK TAF5L DDB1 BHLHE40 MELK FAM107B EIF2AK1 PRPF4 PECAM1 PRKCA TMEM254 PPP3CB TTF2 HAUS8 NASP SH2D3C MGME1 MFN2 DNMT1 WDHD1 SACM1L MIS18A CYB5B
DLGAP5 UMPS BZW1 CENPF TPI1 DHX33 SLC2A3 PRPF8 EIF5B DIP2A ZGRF1 METTL16 YEATS4 HMGXB4 USP48 HNRNPU HNRNPD UBE2R2 CKAP5 E2F8 TPX2 PDSS1 SRSF3 DCLRE1B JAM3
KIF2C GNG5 CLASP2 RALA GINS2 CALCOCO2 SS18L1 POFUT1 MLEC SNRPA1 RRM2 CDCA7L DNAJA3 ZNF22 NAP1L1 XRCC5 HNRNPA1 TIFA C9orf40 DSTN HSP90AA1 ACBD7 INTS2 MLH1 E2F3
KIF23 ARHGAP33 IPO7 IGF1R GXYLT2 CHAF1A YWHAQ LDHD EXO1 SYCP2 TBC1D4 CEBPG XRCC6 ING5 SF3B3 HASPIN F11R NSD2 BRCA1 EIF1AY E2F1 TOP1 ASXL1 RPF1 GID8
PHF19 NUS1 IVNS1ABP WDR76 PPFIA4 TCAF1 UHRF1 HSD17B12 HEG1 STMN1 ZFP91 MND1 PDPK1 DNAJC9 HMMR AP2B1 YWHAG PGRMC1 GPSM2 CAPRIN1 CDK19 HTATSF1 RACGAP1 MYO18B NDFIP1
DDX3Y ACLY HLTF LSM11 DDX18 WDR27 JPT2 PLK1 G3BP1 TDP1 ACTR2 DARS1 CANX PCNA MAD2L1 CKS1B CUL4A POT1 NFATC2IP OAS3 ZNF395 PAIP2 SKAP1 MRE11 GMPS
MCM6 RAD18 CACYBP DNMT3B FAM162A TUBB EPB41L2 MBD4 CHAF1B DHDDS TOP2B RAB33B ZNF473 HADH DTL ETF1 WT1 MLF2 SLC25A2 RFC4 CEP57 EIF1AX POLR2D GHITM ADNP
DNAJA2 TFDP1 SREBF2 PTGES3 PDHA1 RBL2 POLE TRAIP RAD54L DHFR TYMS FN3KRP RNASE7 CD28 PLCXD1 NDC80 KIF20B CENPU PAPSS1 LPCAT3 UHMK1 MAPRE1 PNRC2 SLC43A3 DNHD1
TOX4 PAICS MCM4 KCMF1 FIRRM TALDO1 YTHDF2 GTF2H3 HACD3 DIAPH1 SYNJ2 CDCA2 RAB1A MED20 SLC25A15 CDC20 RCOR1 HNRNPM CBX3 OGA TOMM5 AK4 NEMP1 TUBGCP3 IGSF9B
MTHFD2 SLC14A1 PPA1 PGAM4 GLCCI1 NKRF KIF18A HNRNPA3 GJD3 DDX11 TMEM50A OPTN CBX1 MCM7 TFAM MRPL11 MCM10 GGA2 CCNA2 OXCT1 SNRPG SKA1 SLBP MAP3K20 FABP5
CHD4 MCM8 VEGFA ZFP1 ITGA4 MICU1 ARF6 GGNBP2 HROB ESPL1 SRPK2 DIAPH3 HAUS4 MOB3A WASF2 ELAVL1 SEC63 PPP1CC MTHFD1 KDM2B DCAF7 PDIA6 XPO5 KIF20A RRAGD
HPRT1 RAB4A PSMB2 EGLN1 GOT2 PCBP1 ABLIM1 OXSR1 GDI2 CMAS FDFT1 API5 BNIP3 IQGAP3 SLF1 HMGCS1 CD300A SLC31A1 MAPK6 TSPAN9 IFT122 RNASE1 REPS1 FYN SLC25A21
SFXN1 TSPAN2 ZNF146 SMARCA4 POLA2 ARHGEF7 MSH5 KIF4A SUMO2 CORO1C KDM2A PHF10 UBE2K PDIA3 KPNB1 SNRPB2 CENPO DNAJC5 RAD21 ARL6IP1 MUSK UBE2D2 STAT5B NOL7 VDAC3
ARPP19 DHX15 CBL ANP32A GNL3 PHF5A GLO1 P4HA1 ERG28 GBE1 HMGB3
